Organism: Homo sapiens
Source: Enrichr library L1000 Kinase and GPCR Perturbations
Set type: genes differentially expressed after knockdown, knockout, mutation or overexpression of the named gene
Resource: https://clue.io/

Up-regulated or higher (300):
LOC100507630, MTA1, QTGAL, NACAD, SH3GL1, H2BC11, CDC16, PPP3CB, BAG6, MTMR6, UCN, POLR2A, HS6ST1, MRTFA, IFNA14, H4C1, HEXIM1, OPN1SW, SLC2A8, ELSPBP1, MOSPD2, CDKL5, KIAA1654, ADAMTS12, FAM182B,
QTRT1, PYGB, TAF1C, ETV6, BAG1, FGF1, PSMA7, TBC1D8B, LPO, USP27X, MASP2, DDX27, ITFG2, TIMP3, DGCR6L, HES2, PPP1R7, XYLB, SHC1, TRIM44, LMAN2, DLGAP1, BFSP1, IGSF9B, ADCYAP1R1,
CHAT, TTC21B, TAAR2, ADARB2, PSMG2, PTGS2, RPL37, ASCC2, NAP1L4, TCF25, RREB1, RPS6KA6, LTBP2, PPCDC, TBCC, EEF2KMT, PHF8, HCG4B, SLC16A8, CHMP1B, LATS1, GSTM4, CIRSR, SLIRP, PAIP2B,
TGIF2, MAP1LC3C, LARGE1, RPS19, ABCC9, CIAO3, WRNIP1, SUPT20H, MGC2889, GAS8-AS1, CNOT2, DSPP, MMP24, ACSBG1, KLKB1, ENOX2, BCKDHB, SATB2, LLPH, SPATA2L, ZNF652, ARL6IP4, MYH15, POFUT2, SUPT3H,
DCUN1D2, ZBTB14, MAP4, KIF1C, OAS2, CD101, MAN2B2, MAN1B1, MAP1B, GPER1, CA8, DNAJC15, MYB, PROCR, EBLN2, SAFB, GRPEL1, OR2H2, LOC100130741, TEP1, DNAAF8, RXRG, KLF17P1, PRM2, EIF2AK1,
PEX5, SLIT3, CDH3, IL9R, CORO7, ZC3H15, NOL3, ZNF222, SCUBE3, ANKFY1, ASCL3, PEX16, SCAP, SNRK, BICRA, CYTH2, DRC3, WWP2, GCC1, SMARCAL1, EXOC7, LOC100131532, BRINP2, CDX2, QSOX1,
TAB1, RNF122, INSL3, TSPY1, NPR3, UFL1, MYL4, DACT1, RNF10, HTRA2, RNF220, PCYT2, TMPRSS5, TRIM15, LIMK2, SLC5A7, ST3GAL2, POT1, RABEPK, KIF25-AS1, TAT, NFATC4, SPAG11B, CAMSAP2, HYDIN,
RBKS, POU4F3, DTWD1, MMP15, CPNE1, LAT2, DUSP11, TKFC, ANKRD53, PPY2P, MAPKAPK2, SPAG8, GYG2, AATF, TLX3, MAP2K5, PNPLA4, SUZ12P1, TRAPPC12, ACE2, DAXX, GPR32, ATF6, CROCCP3, ETV3,
ALK, SEPTIN6, ABO, NFS1, ZNF587, LSAMP, EDN2, IER5, TIAM2, ATP11A, UBC, DHX16, ZNF224, SLC44A1, ZNF12, MECP2, BCCIP, GRIN2B, ANKZF1, DSG1, NDUFS6, TAS2R3, TMEM238L, SPAG11A, GEMIN7,
KCNJ4, FRAT1, BBX, SLC24A1, PKNOX1, UBASH3A, MKNK2, UBE2H, ICA1, RAB11FIP3, TK2, LMNA, PDX1, PDLIM3, LINC01587, INTS3, CLDN18, LSM7, ZKSCAN3, NSUN6, ZNF197, MID2, MEGF8, RGS12, ADAM8,
COX5B, KLRB1, SERPINA3, ENTREP2, SH2D3C, INHBA, GLP1R, NOTCH2NLA, SIX6, ACTL7B, EPB41L4A, GATA2, H4C5, RPS23, FBXW10B, TAPBPL, TTLL4, ZNF764, IDUA, GPR85, MTARC2, BTG2, APOD, NNMT, MBL1P,
CUL4B, LINC00328, NCR2, MGAT3, HEMK1, MAGEB1, TBX4, PPP1R3D, FAM215A, ARTN, SIRT5, EPB41L5, ERCC1, CACNA1E, IRX4, MED14, MAB21L2, NECTIN1, ASCC1, LRRC3, DCTN2, REEP2, PCDHGA8, AVPR2, ACAP1

Down-regulated or lower (300):
ADPRH, TLK2, PRSS3, SLC12A5, F2RL1, BZW1, RPA2, NEUROD4, LGALS13, CHRNB1, PYGL, RRP7A, COPS8, CYP7B1, HSDL2, FOLH1B, MUSK, PPP1CC, MAS1, BBS4, SPX, COX8A, NPLOC4, IL21, ZFX,
CEP55, DCTN5, LMAN1, CST8, SLC8A1, E2F8, LOC51145, RRH, TREX2, CHRM4, AK2, N4BP1, SPATA2, VEZT, TEX10, CCT4, TAAR3P, SLC9D1, MTMR8, CDSN, CHRNA3, CDC45, JADE2, FASLG, TRPM8,
SCARA3, NFE2L1, ADD2, ORC5, DDB1, CFAP74, GLE1, CRKL, M6PR, NKX6-1, ARK2N, KCNK7, PAK1, ADAMTSL3, RGS17, CNTNAP2, MRFAP1L1, MTNR1B, CMKLR1, RNF2, MCM2, BRIX1, LAD1, MAP3K14, GDI2,
SLC39A9, NAA40, FOXH1, LOC100287483, CHEK1, OR2J3, PSKH1, MGAT5, KIF18B, WNT16, CDC25A, RAB27B, TXNRD1, FEV, SLC39A1, RPP14, MPRIP, VDAC3, IPO7, TNFRSF9, ELOVL4, ENDOU, BTBD18, NUP85, SLC22A14,
CCZ1, FES, RPL30, DNAJC9, NAA50, CENPN, ACTL6B, ERG, NEUROD6, MXRA7, DDX46, CDK10, RPS8, SNRPA1, PIK3C3, KIF17, PPP1R12B, ADAM20, DSCC1, SUZ12, ISCA1, HSD17B11, KRT83, CD3E, GUCY1A1,
MISP, RPS12, CD38, ARMC1, CMPK1, MBIP, SPAG7, AQR, OBI1, NDC1, RPS6, RABL3, YEATS2, CSK, PVR, BBIP1, PRMT5, RCHY1, WNT11, TPI1, OXA1L, SHMT1, CP, PSMC3IP, CLEC3B,
RPL6, PAFAH1B1, ACTR6, COX16, ABHD10, PRODH2, FGF16, RRN3P1, RFX7, GABPA, SGPP1, GCNT2, PTPRJ, CTR9, PTAFR, MRPS10, PRIM2, CDK2, OTUB2, MAPK1IP1L, GFRA4, UBOX5, DOC2A, ZWINT, MRPL48,
RBM48, PCDH7, RPS3A, CNOT1, TACR3, OR1D2, PUS7, GSTCD, IFNA21, LRAT, ZNF576, IL4, MTHFD1, CAMK2B, ADCY6, KCNB2, DMAC2L, KAT5, LOC730227, MTMR3, MRPL49, ANKRD40, CNTLN, H3C3, TMLHE,
DELEC1, BEAN1, SLTM, H2BC13, NMT2, SLC35F2, REEP4, UMPS, TMEM140, RPL13A, AP3B2, COLEC11, SNIP1, CD1B, SCN3B, TLR8, LSM14A, ZFY, APOL6, NOP16, C14orf93, LILRA6, UPK1A, RPS10, FAM106A,
HTR1A, TMX1, ANXA2P1, VLDLR, ELOC, IL3, RPL26, CBL, PDGFB, CHRM2, LSM5, NR2F2, RAB2A, MTF2, HS2ST1, KLHL18, PATZ1, GNAI3, TLK1, WDR3, BUD31, CNR2, RBMY2FP, E2F4, INCENP,
DDX60, STRN3, LNPEP, CYP20A1, CREB3L2, ACKR5, LINC01963, PPP1R12A, ZNF467, INTS14, DLGAP2, CYP3A43, HPN, RPL22, ALKBH4, S100A6, EEF1G, ATP9B, CAND1, PBOV1, TNFSF8, SRSF10, KRTAP5-9, HOXC10, NEK4,
GLRX3, CIAPIN1, CDC27, PMCHL1, TNFRSF12A, PREX2, DNM1L, KANSL3, ZNF212, PRDM1, TRIM58, IGHMBP2, DNAJB9, LOC100131298, THOC5, PHTF2, POLR1G, RGS11, TAS2R13, GALR3, STAT2, SAG, NACA4P, UPK3A, STMN3

Gene list: GPR156 knockdown 96h A375
